Organism: Homo sapiens
Source: CM4AI KOLF21J CRISPRi Gene Perturbation Atlas, Harmonizome

Up-regulated genes (233):
ANGPTL7, PRPF8, KCNH1, FUT4, ITGAM, RPS15A, SMG9, DOK7, ROPN1B, ADGRA1, BTF3, CD22, OR2AT4, OR2B6, KCNE1, ZNF99, ARHGAP20, PSAT1, SLC35G3, DRC5, IL19, NCCRP1, CASQ1, LOC124906892, FOXN4,
IGHMBP2, IER5L, KLF1, GPAT3, IRGM, EIF4E1B, ZFR, SPACA9, N4BP2L2, MROH2A, BORA, VCL, TXLNA, SEPTIN14, CLEC4C, APOB, PTP4A1, PLIN1, C3AR1, GPR26, CFAP299, TRMT112, PCDHB1, ECE2, GFRAL,
BCO1, EVPLL, SMAD4, ZMYND15, ZBTB16, ECM1, IL18R1, CITED1, NFAM1, RPUSD1, EBF2, SLC22A7, IL17C, UCP3, WWOX, FAM43B, ARMCX5-GPRASP2, CST1, LCK, SPAAR, AMDHD1, CELA3A, STAP1, DDX4, C22orf31,
LRRC15, GRAMD1A, GUCY2F, RAG1, OSBPL9, PRRT1B, PFKFB1, COX4I1, GDF3, C11orf86, CSF1R, TEX52, PAGE4, TM9SF1, PRDM12, BANP, PIAS4, SYNE4, RTL5, FOXA1, GCKR, GCNT7, ALX4, GALNT6, IRX4,
POU2AF1, PATE2, IL1B, TMEM160, SERPINA10, GIP, GAPDH, GABRA6, CCDC166, CKM, TIMD4, TNFRSF18, CD63, EXOC1L, PLVAP, TLR1, RPS6, H2BW2, RPL37, CRIPTO, CD8A, AMH, RASL11A, LYST, ENPP6,
SVOP, TENT5D, ALLC, NPPA, CTH, GSTM5, TRIM15, RPL3L, ARL6IP1, RPS3A, RPS7, CPO, TRPM5, AKR1D1, SPART, TMEM275, LCA5L, ADPGK, ASB4, TLDC2, GOPC, BRINP2, BTG4, RMDN2, LMNTD2,
TSHZ1, HPR, GPAT2, ZNF517, TPD52L1, C8orf74, ATP8B4, KCTD19, YPEL5, EIF2S3B, TERB1, LILRA1, FTO, STX7, PRR35, SPACA5, IL17B, KCNK7, FRMPD1, KLLN, BET1, MYOM2, OR13G1, GREP1, PRSS51,
PXT1, SLC37A2, UNC13C, RUFY4, SNRPE, LRRC3, TMEM165, ZNF726, SLC6A20, FANCD2, ITGB4, NKPD1, WDR35, NFATC2IP, C3orf22, FADS6, TEX38, SLC9A4, SIX1, RASL10A, ACKR3, CFAP184, DPH1, FAM241B, RSPO2,
CATIP, PGM5, ADGRG1, C2CD2L, BTNL9, PTX3, HMGCLL1, PILRA, CDK6, SLC1A7, DMBT1, MTERF1, FCRLB, AMER2, ATOH1, MYRF, C15orf62, BEND2, TDRD3, MGAM, FAM234B, PCDHA8, SPATA22, PARVG, TFEC,
GPRC5D, SLC17A7, LINC02798, MIOX, OR52A5, ABCA10, PLET1, TMEM132E

Silenced gene: MRPS18A
